Organism: Homo sapiens
Source: Harmonizome dataset Carcinogenome Chemical Perturbation Carcinogenicity Signatures
Set type: small molecule perturbation
Association: gene-small molecule perturbation associations by differential expression of gene following small molecule perturbation
Measurement: gene expression by L1000 assay

Increased expression (15):
CASP2, MAPKAPK5, EDEM1, MAST2, DHRS2, NUTF2, SSR3, ACAA1, GRB10, EIF2S3, LGMN, CTNNB1, TAF15, MTA2, OSTF1

Decreased expression (27):
PCNA, COG2, BASP1, GDF15, LSM5, DZANK1, TRIB3, IDH3B, EXOSC4, ITPA, IGFBP7, ZNF250, NSFL1C, GTF2E1, PANK2, ZNF34, PBLD, ZNF133, CDS2, CIB1, CRNKL1, CCT6B, SEC23B, PLAAT3, CRYZL1,
NEK11, MTX1

Set: CRCGN017_MCF10A.TP53.M_24H:H02
n-nitrosopiperidine 33.49 um perturbation at 24 h in MCF10A.TP53.M (Carcinogenome)
